# CPC019 PC3 6H-BRD-K90700939-10.0

Organism: Homo sapiens
Source: Enrichr library LINCS L1000 Chem Pert
Set type: genes differentially expressed after treatment with a drug or compound
Resource: https://clue.io/

Up-regulated or higher (11):
ACSF2, ADH5, CACTIN, COL4A3, COPS7B, COPS8, GJD2, KIF22, LINC01565, NOTCH1, PLEKHH3

Down-regulated or lower (8):
- DKK3 (dickkopf Wnt signaling pathway inhibitor 3)
- AURKA (aurora kinase A)
- SMNDC1 (survival motor neuron domain containing 1)
- EPB41L2 (erythrocyte membrane protein band 4.1 like 2)
- KLF3-AS1 (KLF3 antisense RNA 1)
- DRAM1 (DNA damage regulated autophagy modulator 1)
- CYP1A1 (cytochrome P450 family 1 subfamily A member 1)
- TMEM97 (transmembrane protein 97)
